MTNR1B
Homo sapiens, Harmonizome dataset LINCS L1000 CMAP CRISPR Knockout Consensus Signatures

melatonin receptor 1B. This gene encodes one of two high affinity forms of a receptor for melatonin, the primary hormone secreted by the pineal gland. This gene product is an integral membrane protein that is a G-protein coupled, 7-transmembrane receptor. It is found primarily in the retina and brain although this detection requires RT-PCR. It is thought to participate in light-dependent functions in the retina and may be involved in the neurobiological effects of melatonin. [provided by RefSeq, Jul 2008] (NCBI Entrez Gene Database, 4544)

Link: https://ncbi.nlm.nih.gov/gene/4544
Set type: gene perturbation
Association: gene-gene associations by differential expression of gene A following perturbation of gene B
Measurement: gene expression by L1000 assay

Increased expression (249):
ADO RPS4Y1 KDM5D EIF1AY PRDX2 LGR5 LPCAT1 TCN1 KANK2 CD320 TAGLN RRBP1 AGR2 EGR2 CCL4 NACC2 MYH11 NEFH MLPH GOLGA8A PLCB3 NBPF10 FEN1 HMGB3 LMNB2
ALDH3A1 SNRNP70 KRT7 SKIC2 PCDH9 SLIT2 STUB1 CDK5RAP3 IRAK1 METRN BGN LUC7L3 PRKDC ANOS1 NR2F1 SPRY2 LOXL1 COL4A3 CSK NDNF TIMM17B SORD GSTT1 MAP7 NSMF
CD81 SMAD7 ABCB6 PAFAH1B1 MSN GOLM1 LIG1 LAMA5 ICMT DACH1 PRF1 MCM5 ACTC1 PRKCZ FBLN1 COL16A1 ELN ABHD2 TARDBP LGR4 LIMCH1 APLP2 MCM7 EHD3 EFHD2
SRRT FERMT1 APMAP AKT1 MICALL2 DDX3Y FBP1 CDC42EP4 PTCH1 EML3 TIMELESS NELL1 TRRAP CTPS1 HMG20B SRSF6 CCNL2 DNMT1 NFATC3 INPPL1 PDE4A HNRNPA2B1 SLCO1B3 WDR6 SEC16A
MAP3K5 MCM3 HDAC6 TGM2 ABCC3 SLC39A6 AGRN INTS1 NOTCH2 NKG7 CXCL9 HLA-DPA1 RXRA NELL2 ACSL1 TFF3 SNX1 SNRNP200 ARID1A TXLNA EIF3B ELP1 MLEC LTBP2 ATP2A2
IGF1 LGALS1 SLC23A2 SIDT2 ABCA2 CD8A NBL1 CCR1 TRIP13 GOLGA8H MPRIP MXRA5 RAPSN ZWINT DPY19L1 CPS1 SLC37A4 TNFAIP2 PDE4D PLXNB1 SUPT16H FASN DVL1 CDC25B DNM1
EIF4G3 ACACA DPYSL2 SKP2 RALGDS ZDHHC11 MYO5C NUMA1 CDH11 PGGHG EIF4G1 RNPEP MMP2 SSRP1 PLXNA1 FZD2 CHD4 S100A4 KLK2 COL7A1 CRISPLD2 TMC6 CCNA2 ADAM22 KLRK1
SPATA20 EPHB2 PNPLA6 AURKB RUSC1 ELAC2 MTA1 BNIP3 RBM6 PTP4A2 SYNM NKX3-1 PILRB MUC5B CALCA CDC42EP3 HNRNPM CHGB NSD2 EXOC7 TOP2A FAM50A DEGS1 COL6A2 VPS16
DDAH1 ATP8A1 SFRP4 OLFM4 PAXIP1 RPA1 GALNT11 GSTA4 TRPM4 NDRG3 NR5A1 PTPRN2 RERE MAGED1 PIAS3 IARS2 CHD7 ANXA6 MAN2C1 ZCCHC24 DGKD TK1 ACOT7 MARCKSL1 NOP56
PWWP3A SPG7 PTN CYP2A6 KCND3 TUBB4B PGD TBCD CAMKK2 CCL19 AKR1B1 RTN3 ERBB3 KHSRP APBA2 SPEN SLCO4A1 DPT PALLD PLAT BAHCC1 FOXM1 PTGIS DHX30

Decreased expression (250):
HSPB1, DNAJA3, ATF3, H1-2, EIF5A, MT1G, CAMK2N1, PITX3, ADM, PEG3, TUBB2A, MT1X, MT1F, CLEC2B, TFPI, DDIT3, DEPP1, BTG3, CCL20, AK4, S100A9, MT1E, XIC, MT1HL1, MAL,
SCGB2A1, EMX2, GOLT1B, SAT1, MT1M, CA12, MT1H, CD59, PLIN2, SGCE, DEFB1, PLPPR4, S100A7, CLDN8, H2AC6, CHAC1, PCK1, DLK1, F2RL1, KLK5, DNAJB9, ISG20, MT2A, DOK5, NDUFB5,
PTP4A1, UBE2B, HILPDA, SLC17A5, PNRC1, F3, C1orf54, HSD11B2, SCN3A, MYO1C, VAMP5, SH3GLB1, LRRC17, SERPINB2, TMEM59, TFRC, CA4, DMAC2L, CHI3L2, S100A8, PSMA5, BCAT1, SLC38A2, LIMS1, SST,
ANXA1, CLCA4, PPP1R15A, MS4A12, LOX, ERGIC2, COMMD10, PPP1R3C, PMAIP1, RIPOR2, LYRM4, MRPL18, BEX4, TIMM22, CST6, RPP40, TNFRSF12A, TM4SF1, IGFBP5, CNN3, TMT1A, SCGB1D2, CA2, CRABP1, BCL2A1,
PDCD4, LCP1, ATP5F1C, MAP1LC3B, LY96, GSTO1, CCNC, LAMTOR3, PLIN3, SLC26A3, STOM, LCMT1, PEG10, ARHGAP15, REEP5, IFI27, CEACAM1, ELL2, SERPINA5, SSBP2, CITED2, MPC1, CLDN10, ZNF395, BIRC3,
GPRC5A, RAP1B, ID3, TRAM1, UQCRC2, DHRS9, ICAM2, AREG, RGS10, CHCHD2, UBFD1, SLPI, KLF9, PLK1, ZG16, ATP6V1A, PROM1, CEBPG, MRPL35, TSPAN31, CD34, RIPK2, TSC22D1, NDUFAB1, GTF2B,
LMO2, AP3S1, CGRRF1, MRPL39, GAP43, CRIPT, RAB1A, GABRP, EAF2, COX7A2L, COBLL1, TMEM140, HERPUD1, CLTB, H2BC5, LEPROT, ZNF277, COX7A1, IL6ST, EIF5, SRPRB, GABARAPL2, SINHCAF, TFDP2, NUPR1,
HPGDS, PIGP, FMO4, MGLL, BID, ATP6V1C1, EPCAM, GPRC5B, RPS27L, SLC16A1, SAR1B, RAB8B, HSPA2, PELI1, ATF6, GRB7, COQ10B, PSMD10, DAZAP2, CARMIL1, ADD3, EDN3, IDS, CYB5R4, ATG5,
PNO1, UFD1, PSMA6, CNIH1, ADPRM, YPEL5, SNHG32, MAFF, MAP3K7CL, MAN1A1, UGP2, FABP5, DAD1, ATG3, KLF6, DNAJC15, CD164, PPP2R3C, SELL, NDUFS4, DAXX, ASS1, UQCRH, MECOM, RASGRP1,
STX12, KCMF1, FZD6, ZC3H15, RCAN1, QPRT, RAB9A, MRS2, CHIC2, BTF3P11, KLK7, ATP5PD, KRT23, RGCC, MRPL40, RPS14P3, VAMP8, MAT2B, CDKN1A, CSTA, SPINK2, ZNF91, SLC25A46, RSL1D1, SERPINA3
